FAM47E-STBD1
Homo sapiens, Enrichr library LINCS L1000 CRISPR KO Consensus Sigs

Set type: genes differentially expressed after knockdown, knockout, mutation or overexpression of the named gene
Resource: https://maayanlab.cloud/sigcom-lincs/#/Download

Up-regulated or higher (242):
ABCA12, ABHD4, ADGRG2, ADIRF, AICDA, AIM2, AKAP17A, AKAP8, ALOX15B, AMIGO2, AMOTL2, ANXA1, ARFGEF1, ARHGAP29, ARNT2, ASNS, ASS1, ATF3, BCL3, BIK, BIRC3, BMP2, CA2, CADM1, CALB1,
CANX, CAPN2, CASP2, CAV1, CAV2, CCN1, CCNL1, CD40, CD55, CDKN1A, CEBPB, CHAC1, CHN1, CITED2, CLIC5, CLTB, COL14A1, COL15A1, COXFA4L2, CSF3R, CST6, CTSA, CTTN, CXCL2, CXCL5,
CXCL8, CYP4B1, DDIT3, DDX21, DDX3X, DEFB1, DENND1B, DMTF1, DNAJA3, DNAJB2, DUSP6, E2F3, EGFL6, EGR1, EIF2S3, EIF5, EIF5A, ELANE, ELF1, ELF4, EPHA2, ESR1, ESYT1, EZR, F13A1,
FABP4, FABP5, FBXO11, FKBP4, FOXO1, FRY, G0S2, GAB2, GADD45A, GALNT3, GCNT3, GNLY, GOLGA8A, GPR137B, GPR87, GPRC5A, GREM1, HAL, HECA, HHEX, HMGCS1, HMOX1, HOMER3, HOXB7, HSP90AA1,
HSPA1A, HSPA4, HSPA6, HSPA9, HSPB8, HSPE1, HSPH1, IFI16, IFI27, IGF1R, IGF2BP3, IL32, INHBB, INPP4B, ITGA3, ITGAV, KDM6A, KIF2A, KLF6, KLK10, KPNA4, KRT14, KRT18, KRT23, KRT7,
KRT8, LAMA3, LAMB3, LAMC2, LAMP1, LBH, LITAF, LRRFIP1, LSM5, MAP3K7CL, MARF1, MAT2A, MCAM, MCL1, MFSD1, MICB, MID1IP1, MKNK2, MMP2, MNDA, MPO, MRPL18, MT1E, MT1F, MT1G,
MT1H, MT1HL1, MT1X, MT2A, MYO1B, NPIPB3, NPL, NUDT4, OFD1, OGA, OGT, ORC1, PCSK5, PDZK1IP1, PFDN4, PIK3CD, PLAAT3, PLAU, PLEKHA5, PLK2, PPOX, PPP1R16B, PRPF3, PRR13, PSAP,
PTHLH, PTK6, RABEP2, RABGGTB, RAP1GAP2, RAPGEF2, RASA4, RBM34, RELB, RGCC, RHCG, RNF125, RREB1, RRS1, RTCA, RUNX3, S100A10, S100A11, SCGB2A2, SDC4, SERINC5, SERPINB1, SERPINB7, SHC1, SLC12A2,
SLC2A1, SLC30A1, SLC31A2, SLC34A2, SLC6A14, SLCO3A1, SNX13, SP140L, SPRR3, SQSTM1, STC2, SULT1C2, TACSTD2, TAF1D, TAP1, TAX1BP1, TCIM, TFAP2C, TFRC, TGFA, THBD, THBS2, TMBIM6, TMEM45A, TNFRSF10B,
TPD52, TPM4, TRAM1, TRAPPC2, TRIB3, TRIM22, TUFT1, UBE2E3, UCP2, UPP1, USP15, VAMP8, VAT1, XPO7, ZBED2, ZNF117, ZYX

Down-regulated or lower (244):
HPF1, BIN1, CLDN3, SLC1A3, FXYD6, NES, NUDT11, DPYSL2, SDC2, LTBP1, KLHDC3, LBR, GSTA4, GUCY1B1, KDM5D, ACSL5, UFL1, AKAP7, UQCRC1, ITGB3BP, ELN, SPRED2, GINS2, EXTL2, TIMP3,
DES, CIT, IGFBP6, MGST2, CKM, DLGAP5, TMEM38B, SLA, MYBPC1, DNPH1, TTLL1, ITM2A, BIRC5, RNF43, PBX1, METRN, TBC1D16, DCXR, DLK1, ABHD2, PCCA, ACTN2, HLTF, PLA2G2A, GAS1,
LTF, HPGDS, HNMT, COPS4, XYLT1, KDELR2, ZBTB38, NUDCD3, ACTC1, IDH2, GPM6A, ANXA6, COL1A2, SCD5, EPHX2, TIPRL, CHEK2, CAMKK2, ALDH3A2, MGP, SIVA1, SERPINA3, POLR2L, LMNB1, ADGRL3,
IFITM3, ALDOC, TMOD1, WDR7, TTN, DIRAS3, B4GAT1, AKR7A2, MLLT3, IFITM2, PPP3CB, POLE2, SRC, PCSK1, NME4, ARHGEF9, REEP1, SRPX, CNR1, RRAGA, CYP27A1, SATB2, SLC26A2, PTTG1, MRTFB,
OLFM4, KCNMB1, BEX1, ADORA2B, DCK, SFRP1, PDLIM3, CCR5, LGR5, ELP4, LMOD1, BCL2, PTPRD, HMGCR, MS4A6A, PMM1, HADH, PDE4DIP, SORBS2, GFAP, ATP8A1, ALDH1A2, TUBA1A, HSDL2, PEG3,
TIMM22, NPY, CDC42EP4, FGGY, CA11, CKB, GALNT11, SERPINF1, RPA3, SLC5A6, PEX7, HMGB2, KIF20A, NR1D2, HDDC2, MAP3K5, NUSAP1, MYB, PNKP, MAGED1, RBFOX2, RCAN2, GUCY1A1, PRUNE2, FHL1,
EIF1AY, CYFIP1, RPS4Y1, RPS5, CRYL1, NDUFA6, GLT8D1, RARRES1, SUB1, CLCA1, HMMR, LAPTM5, BNIP3, ECI2, MSRB2, MFHAS1, MAP2K6, FABP7, AKT3, TMEM168, RNASE6, UBL3, ADARB1, PLAT, MAP7,
MYCL, APOD, TCF4, EFNB2, SERPINE2, PAX6, RTN1, SNCA, ZSCAN18, MLF1, COLEC12, HSPB7, CDK2AP1, SCRG1, PSRC1, DUSP2, SMTN, NIPSNAP2, ELOVL5, SELENOP, TMEM14A, AGT, NR2F1, FASN, SORBS1,
MED24, VDAC3, CD300A, NID2, KLF9, PTPRN2, KANK1, PAPSS1, TIMM17B, TSPYL5, TNNT1, CCNA2, CNN1, AKR1C3, CDC42EP3, PLPP3, CHST2, THYN1, MRPL23, FGFR3, PTX3, BASP1, PDZRN3, HLF, CPVL,
CD48, PRMT1, TMEM158, IMPA2, FAM171A1, LRBA, NAV3, SLC25A4, MEIS2, SPRY1, BCL11A, GRIA2, SPRY2, PDGFRA, NDUFA7, ACADM, AHI1, KIF5B, TPSB2
